# OTX2 silencing human GSE22875 sample 163

Organism: Homo sapiens
Source: Enrichr library Gene Perturbations from GEO
Set type: genes differentially expressed after knockdown, knockout, mutation or overexpression of the named gene
Resource: http://www.ncbi.nlm.nih.gov/geo/

Up-regulated or higher (354):
AATF, ACTR3, ADD3, ADNP2, ALDH2, ALYREF, AMER2, AMOTL2, ANAPC11, ANAPC5, ANXA5, ARHGAP42, ARHGEF9, ARL5A, ARL6IP1, ARL6IP5, ARMC1, ARPC1A, ARPC3, ASNSD1, ATP1B1, ATP5ME, ATP5MJ, ATP5MK, ATP6V1E1,
B2M, BLCAP, BMPR1A, BOLA3, BTBD1, BTBD3, BUB1B, BZW1, C18orf32, CA2, CACYBP, CADM1, CALM2, CAPZA1, CBX1, CCDC47, CCT6A, CD63, CDIPT, CDK1, CDK2AP1, CDKN2C, CHN2, CKAP4, CKS1B,
CKS2, CLIC1, COL11A1, COPB1, COX6A1, COX6B1, COX6C, COX7A2, CPE, CT45A1, CT45A3, CTAG1A, CTAG2, CTNNAL1, CTSV, DAD1, DAP3, DBI, DEGS1, DENR, DIABLO, DNAJA1, DSTN, DUSP14, DYNC1I2,
DYNLL1, DYNLT1, DYNLT3, EIF1AX, EIF2B1, EIF4G2, EIF5, EMC4, ENC1, EPAS1, EPRS1, EPS8, ERC2, EYA2, FAU, FEZ2, FLVCR1, FOXO6, FSD1L, FZD7, GAGE1, GAGE12C, GAGE12E, GAGE12I, GAGE3,
GAGE8, GLCE, GMNN, GNB1, GOLPH3, GPC6, GPI, GPM6A, GPM6B, GPN3, GSKIP, GTF2H2, GTF3C6, H2BC12, H3-3B, HACD3, HADHB, HAT1, HES6, HIF1A, HIGD1A, HMGB1, HSP90AA1, HSP90B1, HSPA1B,
HSPA4, HSPH1, ID1, ID3, IDH1, IMPA1, IMPG1, IRF2BPL, ISCU, ITGAV, ITM2B, ITM2C, JPT1, KLF10, KLHL15, KPNA2, KPNB1, KRAS, KTN1, LAPTM4A, LIMA1, LOC100288985, LOC100507328, LSM14A, LUZP6,
LYPLA1, MAB21L1, MAD2L1, MAGEA1, MAGED1, MALAT1, MAP1B, MAPK1IP1L, MAPK6, MCC, MEIS2, MLLT11, MMADHC, MOB4, MRFAP1, MRPS23, MTFR1, MYL4, MYL6, NANOS1, NCOA3, NCOA4, NDUFA12, NDUFA13, NDUFC2,
NDUFS6, NEFH, NELL2, NETO2, NEUROD1, NGRN, NOL11, NOP10, NPC2, NPTX1, NR3C1, NRIP1, NUDT19, NUP37, NUSAP1, NXN, ODC1, PAIP2, PARK7, PBK, PCLAF, PDCD10, PDCL3P4, PDE6H, PDIA6,
PEBP1, PFN2, PGRMC1, PKM, PNPT1, PNRC1, POLR2G, POMP, POP5, PPIB, PPP1CC, PPP2CB, PPTC7, PRDX6, PRKAR1A, PRKCI, PRMT6, PRPF40A, PRPS2, PRXL2A, PSMA4, PSMA7, PSMB3, PSMB4, PSMB5,
PSMC1, PSMC2, PSMC5, PSMD1, PSMD11, PSMD14, PTMA, PTMAP5, PTP4A2, PTPN11, PTRH2, PTRHD1, PWP1, RACGAP1, RALA, RAN, RAP2A, RARS1, RASD1, RB1CC1, RBBP7, RBMXL1, RCN1, RCN2, RD3,
RFK, RNF11, RO60, ROBO1, RPL26L1, RPL36AL, RPL6, RPLP0P6, RPS14P3, RPS29, RPS6KA3, RRM2, RS1, RTN3, RTN4, SALL1, SC5D, SDCBP, SELENOK, SELENOW, SET, SETP4, SH3GL2, SHCBP1, SLC12A2,
SLC25A3, SLC35F5, SLC7A7, SLIRP, SMAD9, SMIM15, SNHG32, SNHG6, SNX3, SOD1, SON, SOX7, SPCS2P4, SRP14, SRP9, SRSF9, SSB, SSBP3, SSR1, SSR4, ST13, STAG2, STARD3NL, SYT1, TDG,
TEX2, TIMM8B, TIMP3, TM9SF2, TMBIM4, TMED2, TMEM126A, TMEM14B, TMEM263, TMEM50B, TMSB10, TMX2, TOB1, TOMM5, TOMM7, TOP2A, TPR, TPRKB, TPX2, TRAK2, TRAPPC8, TRIAP1, TSPAN13, TTC3, TUBA1A,
TUBA1C, TUBA4A, TUBB2B, TXNDC12, TXNDC5, TXNIP, TXNRD1, UBA2, UFC1, UHMK1, UQCR10, UQCRB, UQCRFS1, URI1, USP1, VBP1, VCP, VPS29, WSB1, WSB2, WWP1, XRCC5, YTHDF2, ZBTB18, ZCCHC8,
ZNF664, ZNG1A, ZNG1F, ZWINT

Down-regulated or lower (246):
METTL5, RSL24D1, GNGT1, LDHA, MYC, GDI2, RPS17, PHGDH, RPL7L1, PHB2, SNRPD1, MT-CO3, SARS1, UTP4, POLD2, RPL32, EEF1A1, MLF2, VARS1, HERPUD1, ACTG1, OTX2, PAICS, ARL2, BASP1,
TUBG1, LAMTOR5, BCAT1, SLC25A39, ASNS, RPS4X, RPL8, EIF3CL, RPL35, RPL10A, H3P6, TUBB, MIF, MT-ND2, C1QBP, TOMM22, EIF2A, YBX1, GYG1, MT-CO1, RPL5, PSMD3, MCM2, NUDT5, NDUFAF2,
DDX39A, CFL1, TRIM28, KARS1, RPL39, PROCR, ASS1, MT-ND4, NME1-NME2, RPS18, PLEKHG4, SHMT2, TSPO, MCM7, RPLP1, HMGN2, MT-ND3, RPL17, SNRPA, NOB1, FUS, GET1, AKR1B1, MPHOSPH6, PFN1,
VAPA, HMGB2, GUCA1B, CD81, MPLKIP, PRDX4, HNRNPA1, RPL23A, TMEM132D-AS1, MARS1, PABPC3, MRPL48, EEF2, SF3B6, CMTR1, DDX1, RPL41, C15orf61, EIF4B, CTH, NARS1, DHRS11, RPL34, CHCHD2, LINC00592,
ETFA, TUFM, RPS27A, CDC123, TRBV27, IARS1, MAGEA12, CDT1, FTL, RPL21, NIT2, RPL9, SNRPB, CSNK2B, NDUFAB1, RPS8, MT-CO2, MRPL37, SPOCK1, MT-ATP6, PRPS1, PRSS21, RPS3A, SLC1A5, NHP2,
GCSHP5, MZT2B, CIAO2B, ATF4, WFDC1, DLEU1, HSBP1, RPL36, GOT2, RPL22L1, EIF4EBP1, TPK1, CDK4, CUTA, FHL1, RUVBL1, PPA1, ACTB, EIF2S2, CS, SNHG19, CCDC86, ILF2, TOMM20, APRT,
SERPINF1, CHRNA9, SPCS1, POU4F2, PYCR1, RPS3, ZNF22, MRLN, DCAF6, MRPL24, RPS13, SLC7A11, PABPC1, NONO, CEBPB, PIGP, ATP5F1C, LYRM1, RPS28, RPSA, MRPL3, LOC100289026, MARCKSL1, RPS7, PPP1CA,
INHBE, MZT2A, SLC25A6, MXI1, EMB, PAGE1, MTHFD2, ENO1, HDHD5, LBR, RPL13, ATP1B3, POLR2E, MORF4L1, ABHD14A, NME1, H2AZ1, IMPDH2, PROM1, EIF3L, RPL7A, CHN1, CBS, RPS24, GABARAPL2,
MTIF2, BTF3, CA12, XPOT, LSM7, AARS1, GARS1, GNPNAT1, RAB31, SNHG16, COMMD3, SESN2, OGT, UQCRH, SYPL1, MDH1, PSAT1, HNRNPA2B1, TMA7, HPDL, SNORD104, SLC3A2, MAGEB2, RPL30, DENND5A,
GSTP1, RPL11, CYC1, MTHFD1, APEX1, EIF1, PLK1, RPL27, COTL1, HSP90AB1, HLTF, TUBB4B, XAGE1B, COX4I1, NACA, SLC7A5, MREG, WBP11, VAT1L, OAZ1, YARS1

Study: GSE22875
